# SBI-0640756_CHP-212

Organism: Homo sapiens
Source: Harmonizome dataset Tahoe Therapeutics Tahoe 100M Perturbation Atlas
Set type: drug perturbation
Association: gene-drug perturbation associations by differential expression of gene following drug perturbation
Measurement: gene expression by RNA-seq

SBI-0640756 perturbation in CHP-212 cell line (Tahoe Therapeutics)

Increased expression (100):
PTMA AKAP12 HSP90AB1 HSP90AA1 RPS6 SEPTIN9 RPL35A RPL4 EIF1 VIM FTL NDRG1 RPL12 KTN1 RPS12 B2M FAM162A HSP90B1 TLN1 RPLP1 ENO1 ANGPTL4 PRRC2C GDF15 RPS27A
RABGEF1 OGA SPARC RPL36 ACTG1 ENO2 FTH1 LMO7 RPS3 SIK2 HNRNPH1 RPS17 NPM1 INTS6 RPL37A RPL5 EEF1G ATF4 RPL11 RBPJ LIMA1 HOMER1 RACK1 PABPC1 GOLGA4
CALM2 GBE1 EGFR YBX1 SRRM2 MAP2K5 PCM1 BRD2 KAT6B IGFBP3 SQSTM1 PIK3C2A RPLP2 PKM SETD5 SLC16A3 PPP1R15A FNBP1 NFE2L1 ZSWIM6 SET HNRNPD ZNF638 LMAN1 SERBP1
GPBP1 TOMM20 ERRFI1 DYNC1I2 RPL30 UQCRB AKAP9 GDI2 MYO1E RPS8 CDKN1C RPS16 PPIG DLG1 RPL31 COX7A2 DDIT4 VDAC1 PLOD2 GOLGB1 RBM25 SAP30BP PRELID2 LEO1 PDE7A

Decreased expression (100):
- LSAMP (limbic system associated membrane protein)
- NRG1 (neuregulin 1)
- NALF1 (NALCN channel auxiliary factor 1)
- FMN1 (formin 1)
- VCL (vinculin)
- SYT1 (synaptotagmin 1)
- RBMS3 (RNA binding motif single stranded interacting protein 3)
- PTPRD (protein tyrosine phosphatase receptor type D)
- BCAS3 (BCAS3 microtubule associated cell migration factor)
- TRIO (trio Rho guanine nucleotide exchange factor)
- COL3A1 (collagen type III alpha 1 chain)
- UNC5C (unc-5 netrin receptor C)
- LRFN5 (leucine rich repeat and fibronectin type III domain containing 5)
- SOS1 (SOS Ras/Rac guanine nucleotide exchange factor 1)
- THSD4 (thrombospondin type 1 domain containing 4)
- TCF7L2 (transcription factor 7 like 2)
- ANTXR1 (ANTXR cell adhesion molecule 1)
- LINGO2 (leucine rich repeat and Ig domain containing 2)
- RNF213 (ring finger protein 213)
- MSI2 (musashi RNA binding protein 2)
- AUTS2 (activator of transcription and developmental regulator AUTS2)
- CPED1 (cadherin like and PC-esterase domain containing 1)
- ZNF804A (zinc finger protein 804A)
- GULP1 (GULP PTB domain containing engulfment adaptor 1)
- DDX1 (DEAD-box helicase 1)
- KLHL13 (kelch like family member 13)
- CACNA2D1 (calcium voltage-gated channel auxiliary subunit alpha2delta 1)
- ZBTB20 (zinc finger and BTB domain containing 20)
- NCAM2 (neural cell adhesion molecule 2)
- MEIS2 (Meis homeobox 2)
- GAPDH (glyceraldehyde-3-phosphate dehydrogenase)
- BMPR2 (bone morphogenetic protein receptor type 2)
- DLC1 (DLC1 Rho GTPase activating protein)
- PDZRN3 (PDZ domain containing ring finger 3)
- CNTN4 (contactin 4)
- PTPRM (protein tyrosine phosphatase receptor type M)
- TRIB2 (tribbles pseudokinase 2)
- COL1A1 (collagen type I alpha 1 chain)
- CDH10 (cadherin 10)
- NREP (neuronal regeneration related protein)
- NRP1 (neuropilin 1)
- AKT3 (AKT serine/threonine kinase 3)
- ASH1L (ASH1 like histone lysine methyltransferase)
- MBNL1 (muscleblind like splicing regulator 1)
- CACNB2 (calcium voltage-gated channel auxiliary subunit beta 2)
- TTC17 (tetratricopeptide repeat domain 17)
- ANKS1B (ankyrin repeat and sterile alpha motif domain containing 1B)
- PRKCA (protein kinase C alpha)
- RALYL (RALY RNA binding protein like)
- CLTC (clathrin heavy chain)
- ADGRG6 (adhesion G protein-coupled receptor G6)
- BICD1 (BICD cargo adaptor 1)
- ANKRD17 (ankyrin repeat domain 17)
- AOPEP (aminopeptidase O (putative))
- PLCB1 (phospholipase C beta 1)
- DDX5 (DEAD-box helicase 5)
- LPIN1 (lipin 1)
- IGF1R (insulin like growth factor 1 receptor)
- DNAH14 (dynein axonemal heavy chain 14)
- TAS2R14 (taste 2 receptor member 14)
- GREM2 (gremlin 2, DAN family BMP antagonist)
- PCDH9 (protocadherin 9)
- ADGRL2 (adhesion G protein-coupled receptor L2)
- GLG1 (golgi glycoprotein 1)
- LRP1B (LDL receptor related protein 1B)
- EFNA5 (ephrin A5)
- AEBP2 (AE binding protein 2)
- ANGPT1 (angiopoietin 1)
- ST6GALNAC3 (ST6 N-acetylgalactosaminide alpha-2,6-sialyltransferase 3)
- DST (dystonin)
- FRMD4A (FERM domain containing 4A)
- HIP1 (huntingtin interacting protein 1)
- ROBO1 (roundabout guidance receptor 1)
- TENM4 (teneurin transmembrane protein 4)
- ARHGAP24 (Rho GTPase activating protein 24)
- LRRC7 (leucine rich repeat containing 7)
- SLIT2 (slit guidance ligand 2)
- DNM3 (dynamin 3)
- MAP1B (microtubule associated protein 1B)
- DACH2 (dachshund family transcription factor 2)
- IL1RAPL1 (interleukin 1 receptor accessory protein like 1)
- TLE4 (TLE family member 4, transcriptional corepressor)
- MMP16 (matrix metallopeptidase 16)
- CENPF (centromere protein F)
- NCOA7 (nuclear receptor coactivator 7)
- HNRNPU (heterogeneous nuclear ribonucleoprotein U)
- B3GALT1 (beta-1,3-galactosyltransferase 1)
- PCDH15 (protocadherin related 15)
- AHR (aryl hydrocarbon receptor)
- KCNIP4 (potassium voltage-gated channel interacting protein 4)
- ITGA1 (integrin subunit alpha 1)
- SMCHD1 (structural maintenance of chromosomes flexible hinge domain containing 1)
- FKBP10 (FKBP prolyl isomerase 10)
- SLC8A1 (solute carrier family 8 member A1)
- MAPK10 (mitogen-activated protein kinase 10)
- CADM2 (cell adhesion molecule 2)
- RCOR3 (REST corepressor 3)
- CMSS1 (cms1 ribosomal small subunit homolog)
- CADM1 (cell adhesion molecule 1)
- MAP3K1 (mitogen-activated protein kinase kinase kinase 1)
